P4HA1
Homo sapiens, Harmonizome dataset CM4AI KOLF21J CRISPRi Gene Perturbation Atlas

prolyl 4-hydroxylase, alpha polypeptide I. This gene encodes a component of prolyl 4-hydroxylase, a key enzyme in collagen synthesis composed of two identical alpha subunits and two beta subunits. The encoded protein is one of several different types of alpha subunits and provides the major part of the catalytic site of the active enzyme. In collagen and related proteins, prolyl 4-hydroxylase catalyzes the formation of 4-hydroxyproline that is essential to the proper three-dimensional folding of newly synthesized procollagen chains. Alternatively spliced transcript variants encoding different isoforms have been described. [provided by RefSeq, Jul 2008] (NCBI Entrez Gene Database, 5033)

Set type: gene perturbation
Association: gene-gene perturbation associations by differential expression of gene A following perturbation of gene B
Measurement: gene expression by RNA-seq

Increased expression (235):
NDNF, IL1R1, POMC, PCDHB9, MMD2, MOV10L1, ACP3, PPP1R3A, ST6GALNAC2, ASAH2, CSMD3, NELL1, NYAP1, TBX10, PCDHB15, EBF4, CD52, UPK1A, HIPK4, GBX1, LIN37, APOBEC4, IRF8, AKR1D1, OR2A25,
NHLRC4, SCRT1, FAABTP, ACTL10, ITK, PCDHB14, TNFRSF14, FOXD1, FAM43B, TMIE, CFHR2, GNG13, TNFSF13, PBOV1, TCAF2, C9orf152, OR1L8, SERPINA11, NPIPA2, HBM, CARD16, OSR2, CST11, NPPC, SLC46A2,
LRRTM1, IGFL2, TMEM176B, KRT20, PCDHGB3, TNFSF15, MYO1G, LOC124906892, DEFB131B, SPDYE9, GPRASP3, SMIM41, ALPG, ANGPTL8, H3-5, VSIR, IRAG2, ITPRID1, FNDC11, CATSPERT, SPMIP10, TEX53, ANKRD42-DT, NOTCH2NLB, CTXND1,
SMIM35, LHFPL7, PEAK3, ZAR1, CLDN14, MYH6, SASH3, PGLYRP2, CCR1, TMEM179, PIWIL3, INSRR, KLRF1, ZAN, REC114, PABPC1L2B, OR10AG1, RHCG, STX11, SLC2A9, LMNTD1, C10orf53, MYL10, GATA2, UGT2A1,
LTF, TPTE, CMTM5, MMP3, ZBED6, ABCD2, SYTL4, SCML4, TGM4, TGM6, SULT2A1, TCN1, SLC6A12, TMEM88, SLC6A13, TAF7L, MAMLD1, ASCL3, NOP56, SLITRK1, PIH1D2, ZNF474, OR9Q1, HSPB2, SCGB1A1,
PRSS51, KRT3, EBF2, CD177, KMO, RSAD2, NOG, AOC3, EDN2, CST9, FADS6, NRGN, LKAAEAR1, ZNF804B, TCEA3, PRPH2, CTSH, MOG, EFCC1, TSPAN16, IL18R1, OIT3, GPR157, POU4F1, RPEL1,
PCDHAC1, HPGDS, PPP1R27, C10orf105, TH, P2RX6, PITX3, DMTN, PCDHGA3, BAHCC1, SMCO3, VWA7, GJC2, PPP1R14D, KISS1, PARM1, SLC25A20, GSTO1, OLFM2, RIMS4, PPP1R3D, SAPCD1, PLCB4, PAN2, MEPCE,
PLXNA3, AGAP5, MPL, TNS4, TBC1D20, CDK14, MSH5, B3GALNT2, PODNL1, RASL11A, FCER1G, TTC6, KCTD15, AMER2, TNRC6B, ARHGEF26, GNB1, MFSD1, ATOSB, DNAI4, ELK4, MANEA, CR1, NUDT17, SMARCC2,
REV3L, NOVA2, HIPK1, KIAA0040, TRAF1, B3GAT2, CTBP1, C19orf33, VPS33B, SPATA1, SLC25A19, SH3RF3, TENT5C, JPH3, RBM39, MLEC, STAP2, TMEM9, FAM114A1, SLC1A1, ZNF493, LACTB2, GTPBP10, RIOK2, NECAP2,
MDM4, PCYT1B, OPTN, ZNF563, GABRA3, C2orf69, SOX11, COQ2, B3GALT5, PPFIA1

Decreased expression (112):
LCA5L, ABCB4, TSC22D1, ADGRL2, NUP205, CPTP, NOP10, REV1, REEP4, CLSTN2, ATP5MC2, KIAA1328, AMZ2, GGN, BOLL, CNTN6, UBE2QL1, TMEM86A, P2RY8, GHRHR, FER1L6, ENPP4, SMPDL3A, MUC6, RASA4B,
FAM221A, IFI6, GSTT2, FXYD3, HSF5, UFD1, TRHR, HPX, KCTD19, DEPP1, BEAN1, SYCP1, GPRC6A, TNS1-AS1, SNAP91, FAM163A, AHSG, CERS3, HSD17B13, PRKN, UQCRB, SVOPL, BRI3, ACY1, PLEKHF1,
CALD1, ZNF415, APOBEC3G, CCDC158, CDC14B, CNNM1, DMAC2L, FHIP2A, GRTP1, APEH, NSFL1C, SEC23A, PYCR2, RELL2, ARPC3, TMCO1, NELFCD, VWA8, FOXO4, CEP43, NBR1, UNK, AVIL, MYG1, ALG5,
MUC1, TINF2, RHOG, KIF1B, ADAMTS16, SLC9D1, BUB1, C1orf122, H1-5, ZNF736, SDR39U1, ANKRD26, ESPL1, SSUH2, A4GALT, PIN4, SAXO1, ZNF593, MRPS28, RTL8A, ZNF551, GEMIN6, WDR18, ZNF598, CHMP4C,
MDH2, JMY, FRAS1, ADCY9, SAT1, SPRY3, LPAR6, GOLGA3, DMKN, ITGB3BP, REXO1, CCDC51
